Organism: Homo sapiens
Source: Harmonizome dataset Tahoe Therapeutics Tahoe 100M Perturbation Atlas
Set type: drug perturbation
Association: gene-drug perturbation associations by differential expression of gene following drug perturbation
Measurement: gene expression by RNA-seq

Increased expression (100):
AKAP12 KCNMA1 AKT2 SEPTIN9 UACA VCL THSD4 PLEC SERPINE1 LOC112694756 HSPG2 SRRM2 TRIO EGFR PLEKHG2 EEPD1 MCL1 MYH9 ANKRD11 SLC35F3 FOSL1 RNF220 MACF1 DST TNS3
EGR1 HIVEP3 CMIP COL18A1 PRRC2A FLNA EIF4H NCOR2 KTN1 MSN UBASH3B NHSL1 AGAP1 ATXN1 ANGPTL4 EEF2 TPM1 INTS6 LRRFIP1 HMGA2 L1CAM MYO1E RNF213 RAD51B SDK1
SAMD4B GSE1 MTHFD1L TANC2 CTBP2 STEAP3 RPL3 GRK5 DOCK1 HDAC4 MAP3K10 RERE NAV2 GALNT18 SLCO4A1 ERGIC1 PITPNC1 RNASE12 VEGFA TNRC18 MTCL1 SLC7A5 STC2 AHNAK2 FANK1
ITPR2 LAMA5 WDR27 ACTG1 LPP CACNG8 ZDHHC14 FHL2 SLC6A6 MYO10 HUWE1 CCDC57 MSRB3 GNPDA1 MYOF IMMP2L ACTN1 EIF4G1 PTK2 SESN2 IGF1R MAML3 PRDM16 WNK1 HSPA8

Decreased expression (100):
GAPDH, RPS16, VIM, HSP90B1, PTMA, HSPA5, SCD, SPAG9, UBC, CANX, PABPC1, TM4SF1, TXNRD1, OGA, NPM1, CALM2, ANXA2, RPLP0, TAF1D, NAP1L1, ENO1, TMSB10, ARL6IP1, JMJD1C, NUCKS1,
TMEM123, CD44, RPS24, TMEM41B, RAP1B, ANLN, KDM3A, TM9SF3, GOLGA4, FBL, RPLP2, ZFP36, MORF4L2, NAMPT, TPT1, S100A10, H1-0, BIRC2, P4HA1, PGK1, MARCHF6, RPLP1, ATP13A3, WWTR1, YWHAZ,
IQGAP1, TAX1BP1, RPS27A, PSMC4, SEMA4B, KMT2A, ARID4B, AP3B1, TNPO1, ZNF292, FTL, ZCCHC7, MAP3K2, RBM39, PRKDC, RPL36A, RAD21, SUCO, PUM2, RPL12, ITGB1, PDIA4, ECT2, EIF1, CALR,
PTGES3, CTDSPL2, THOC2, RLF, SETD5, NOP58, ARHGEF12, RPS5, BRWD3, ANKHD1, CD2AP, CMSS1, SBF2, USP3, YBX1, ACSL4, RAB1A, TPX2, RSL1D1, RB1CC1, CRIM1, B2M, ZNF217, NIPBL, IER3

Gene list: Berbamine (dihydrochloride)_PANC-1
Berbamine (dihydrochloride) perturbation in PANC-1 cell line (Tahoe Therapeutics)
